Set: BRD-K76840893_-666_MCF7_6.0_h_10.0_um
Species: Homo sapiens
Database: Harmonizome dataset LINCS L1000 CMAP Signatures of Differentially Expressed Genes for Small Molecules
Set type: small molecule perturbation
Association: gene-small molecule associations by differential expression of gene following small molecule perturbation
Measurement: gene expression by L1000 assay

Increased expression (74):
- 1060P11.3
- ACLY (ATP citrate lyase)
- ACSL1 (acyl-CoA synthetase long chain family member 1)
- AKAP8L (A-kinase anchoring protein 8 like)
- ALCAM (activated leukocyte cell adhesion molecule)
- ANK2 (ankyrin 2)
- APBB2 (amyloid beta precursor protein binding family B member 2)
- AREG (amphiregulin)
- ASNS (asparagine synthetase (glutamine-hydrolyzing))
- ATF4 (activating transcription factor 4)
- AXIN1 (axin 1)
- BHLHE40 (basic helix-loop-helix family member e40)
- CARMIL1 (capping protein regulator and myosin 1 linker 1)
- CCNG2 (cyclin G2)
- CDKN1A (cyclin dependent kinase inhibitor 1A)
- CDKN1C (cyclin dependent kinase inhibitor 1C)
- CHAC1 (ChaC glutathione specific gamma-glutamylcyclotransferase 1)
- CLIC4 (CLIC family member 4)
- COL14A1 (collagen type XIV alpha 1 chain)
- CTH (cystathionine gamma-lyase)
- DCLK1 (doublecortin like kinase 1)
- DDIT3 (DNA damage inducible transcript 3)
- DDIT4 (DNA damage inducible transcript 4)
- DHCR7 (7-dehydrocholesterol reductase)
- DUSP4 (dual specificity phosphatase 4)
- DUSP6 (dual specificity phosphatase 6)
- FADS1 (fatty acid desaturase 1)
- FADS2 (fatty acid desaturase 2)
- FOXO3 (forkhead box O3)
- G0S2 (G0/G1 switch 2)
- HBP1 (HMG-box transcription factor 1)
- HES1 (hes family bHLH transcription factor 1)
- HMGCR (3-hydroxy-3-methylglutaryl-CoA reductase)
- HMGCS1 (3-hydroxy-3-methylglutaryl-CoA synthase 1)
- IER3 (immediate early response 3)
- IGL (immunoglobulin lambda locus)
- INSIG1 (insulin induced gene 1)
- LAMP5 (lysosome associated membrane protein 5)
- LDLR (low density lipoprotein receptor)
- MAN1A1 (mannosidase alpha class 1A member 1)
- MAP7 (microtubule associated protein 7)
- MSMO1 (methylsterol monooxygenase 1)
- NFIB (nuclear factor I B)
- NIBAN1 (niban apoptosis regulator 1)
- NPY1R (neuropeptide Y receptor Y1)
- NTS (neurotensin)
- OSBPL10 (oxysterol binding protein like 10)
- OSBPL8 (oxysterol binding protein like 8)
- PCK2 (phosphoenolpyruvate carboxykinase 2, mitochondrial)
- PDLIM5 (PDZ and LIM domain 5)
- PELI1 (pellino E3 ubiquitin protein ligase 1)
- PSAP (prosaposin)
- PSAT1 (phosphoserine aminotransferase 1)
- SCD (stearoyl-CoA desaturase)
- SCGB1D2 (secretoglobin family 1D member 2)
- SCGB2A2 (secretoglobin family 2A member 2)
- SFRP1 (secreted frizzled related protein 1)
- SGK1 (serum/glucocorticoid regulated kinase 1)
- SIK3 (SIK family kinase 3)
- SLC12A2 (solute carrier family 12 member 2)
- SLC1A4 (solute carrier family 1 member 4)
- SLC2A6 (solute carrier family 2 member 6)
- SLC38A2 (solute carrier family 38 member 2)
- STC2 (stanniocalcin 2)
- TAC1 (tachykinin precursor 1)
- TGIF1 (TGFB induced factor homeobox 1)
- TIMP1 (TIMP metallopeptidase inhibitor 1)
- TIPARP (TCDD inducible poly(ADP-ribose) polymerase)
- TNFAIP6 (TNF alpha induced protein 6)
- TRIB3 (tribbles pseudokinase 3)
- TSC22D3 (TSC22 domain family member 3)
- TSKU (tsukushi, small leucine rich proteoglycan)
- TXNIP (thioredoxin interacting protein)
- VEGFA (vascular endothelial growth factor A)

Decreased expression (25):
ALOX5AP, BAG3, CA2, CHI3L1, COL6A3, EIF1AY, FAIM, FAM107A, FCGBP, GBP1, GJA1, H2AX, ID1, ID3, KCTD12, KDM5D, LOX, LTBP1, PAEP, PDLIM1, RAC2, RGCC, RRS1, SRSF7, TCFL5
